Diverse Hypothalamic Sustained Remission GSE153549 1
Mus musculus, Enrichr library RNAseq Automatic GEO Signatures Mouse

Study: GSE153549
Set type: genes differentially expressed between conditions of a GEO RNA-seq study

Up-regulated or higher (250):
Acadl, Actn2, Alg2, Anapc2, Ankrd52, Anp32a, Anp32b, Anp32e, Ap2m1-ps, Ap3s2, App, Arf3, Arid1a, Ark2c, Arl6ip5, Asap2, Atat1, Atg13, Atp1b2, Atp5pf, Atp6v1g2, B4galt6, BC005624, BC023829, Bccip,
Bcl9, Bicral, Bkgd, Brd4, Brd7, Cacng2, Camk2a, Capzb, Casc3, Castor2, Ccdc47, Ccnk, Ccpg1, Cd47, Cdadc1, Cdk11b, Cep104, Chgb, Cldnd1, Clip3, Cndp2, Cnnm1, Cops6, Coro2b, Cplx2,
Cracd, Dctn5, Dctn6, Ddx5, Desi1, Dhx9, Dnajc7, Drosha, Dynll2, Egln1, Eif1, Eif3a, Eif4g3, Eif5b, Elp6, Epas1, Faim2, Fam219a, Fam50a, Fam53c, Fam98a, Fam98b, Fkbp1a, Fnbp1, Fth1,
Fto, Fus, Gabarapl2, Gatc, Gdi1, Gm10163, GM11518, Gm20716, Gm5641, Gnao1, Gnb1, Gng3, Gpkow, Grb2, Grik3, Grip2, Hapln4, Hemk2, Hmg20a, Hmgn5, Hnrnpa1, Hnrnpa2b1, Hnrnpa3, Hnrnpd, Hnrnph1,
Hnrnph2, Hnrnph3, Hnrnpul2, Hsph1, Htatsf1, Ids, Ik, Ina, Insig2, Ipo9, Isca1, Kcnj10, Klhdc3, Klhl29, Las1l, Lhfpl4, Lrp8, Lsm14a, Mapk3, Mapre2, Mapre3, Mef2d, Mfn1, Micos10, Mien1,
Minar2, Mllt11, Morf4l1, Msl1, mt-Co2, mt-Cytb, mt-Nd4, mt-Nd4l, mt-Nd5, mt-Nd6, Nap1l1, Nav1, Ncbp2, Nicn1, Nova2, Sf1, Nrdc, Nrsn1, Nsrp1, Nucleolin, Nxpe3, Pcbp1, Pcbp2, Pde6d, Pfdn2,
Phyhipl, Pianp, Pitpnb, Plekha6, Pnn, Polr2a, Pom121, Ppp2cb, Ppp2r2a, Prepl, Prkag2, Prkar1a, Proser1, Prpf38b, Prrc2b, Psmd7, Ptgr3, R3hdm2, Rab18, Rab23, Rab7, Ranbp10, Rassf5, Rbm8a, Rerg,
Rnf10, Rnf5, Rpl14-ps1, Rps12l1, Rps13-ps2, Rps6-ps4, Rraga, Rsrp1, Rtf1, Rtn3, Sarnp, Sdf4, Sdha, Selenok, Sertad4, Sfxn3, Sh3bp5, Sh3gl2, Slc24a3, Slc25a23, Slc35e3, Slc35f3, Slc37a3, Slc39a9, Smim30,
Snf8, Snhg11, Snrpd3, Spaca6, Spock1, Spop, Srgap3, Srrm1, Srrm4, Srsf11, Stambp, Stk38, Stmn2, Stx1b, Stxbp1, Syn1, Syt11, Taf11, Taf15, Tardbp, Tbc1d14, Tbc1d15, Tceal5, Timp2, Tlcd3b,
Tmem127, Tmem59, Tmem8b, Tox2, Tspan7, Ube2e1, Ube2z, Ubl5, Ubqln2, Upf3b, Uso1, Vamp2, Wasf1, Ywhab, Ywhae, Ywhag, Ywhaz, Zc3h11a, Zcchc18, Zfp383, Zfp664, Zfp706, Zmat2, Zmat3, Znhit6

Down-regulated or lower (250):
1700128F08Rik, 1810049J17Rik, 5530401A14Rik, 5730480H06Rik, 9930111J21Rik2, A330044P14RIK, A630010A05Rik, AA543401, AC168977.1, AC182748.2, Acad9, Adam4, Alyreffm1, Ap1s3, Apex2, Awat2, BC094916, C1qtnf4, C920009B18Rik, Caps2, Casp4, Catspere2, Ccdc107, Ccser1, Cd200r2,
Cd40, Cd84, Cdyl, Cenpf, Cenpi, Cep112, Ces2b, Cip2a, Col22a1, Cpa6, Creb5, Cul4a, Cxcr2, Cyp2j13, Dscc1, Dtnb, E030030I06Rik, E2f7, Ermap, F830016B08Rik, Fdxacb1, Fgd4, Gbp5, Gin1, GM10025,
GM10974, Gm11242, Gm11653, Gm11960, Gm12095, Gm12102, Gm12363, Gm12653, Gm12895, Gm12896, Gm13188, Gm13323, Gm13462, Gm13510, Gm13722, Gm14021, Gm14226, Gm14735, Gm14740, Gm15240, Gm15617, Gm15665, Gm15711, Gm15712, Gm15780,
Gm15812, Gm15828, Gm15881, Gm16147, Gm16167, Gm16223, Gm17131, Gm17205, Gm17213, Gm17228, GM17420, GM17615, Gm17970, Gm18325, Gm18422, Gm18451, Gm18716, Gm18875, Gm19104, Gm19114, Gm19840, Gm19932, Gm20491, GM20699, Gm21009,
Gm21769, Gm21992, Gm2639, Gm26866, Gm28929, Gm29036, Gm29214, Gm29288, Gm3052, Gm35736, Gm37102, Gm37515, Gm37601, Gm38393, Gm42584, Gm42669, Gm42785, Gm42857, Gm42927, Gm43540, Gm43960, Gm44578, Gm44715, Gm44984, Gm45038,
Gm4791, Gm4841, Gm5316, Gm5590, Gm57858, Gm6197, Gm6211, Gm6480, Gm6641, Gm7452, Gm7946, Gm8502, Gm8855, Gm8956, Grk1, Grk4, Gucd1, H1f1, H1f3, H1f4, H2ac13, H2ac15, H2ac21, H2ac4, H2ac8,
H2bc18, H3c1, H3c10, H3c11, H3c6, H3c7, H4c1, H4c12, H4c16, H4c17, H4c18, H4c2, H4c3, H4c4, H4c6, H4c8, Hacd1, Haus8, Hhat, Hsd3b2, Ifi213, Il18rap, Il5ra, Jund, Khdrbs2,
Kif14, Ly6m, Mageb16, Maip1, Mbnl3, Mmp12, Mrgprc2-ps, Ms4a4b, Mtrnr2l7, Ncapd2, Nckap5, Neurl3, Nicol1, Nox4, Or12j5, Or2v1, Or51ab3, Or6c220-ps1, P2ry14, Paqr3, Pi15, Pign, Plcl2, Pms1, Pot1b,
Prdm5, Pura, Rag2, Rbm15, Rbm4, Rbm8a2, Rdh1, Rdh9, Reg2, Rnf212, RP23-281F13.1, RP23-402O17.1, RP23-417L14.6, Rrm1, Scand1, Sergef, Skint4, Skint8, Slc10a2, Slc22a19, Slc25a20, Slfn9, Speer4b, Styk1, Sycp1,
Tasp1, Tbxas1, Tex47, Tigd4, Tmprss11b, Tmprss11g, Tnfrsf10b, Tnfrsf22, Lcp1, Tpk1, Traf5, Triml1, Tyms, Ube2t, Veph1, Vmn1r58, Xkr6, Xrcc4, Zfp277, Zfp300, Zfp457, Zfp516, Zfp697, Zfp764l1, Zfp964
